A549 FLAVOPIRIDOL HCL 100NM 24H
Homo sapiens, Enrichr library Sciplex Drug Perturbation Signatures 2025

Set type: genes differentially expressed after treatment with a drug or compound
Resource: https://jaspar.elixir.no/

Up-regulated or higher (500):
PLK2, SLC25A32, KPNA6, MARK3, EIF3K, TSKU, ATP5MC2, SERPINA2, RPL7A, ZFC3H1, CUL4A, ABCC1, PACSIN2, PTEN, ZKSCAN1, GCLC, PSMD2, NOP58, PTRH2, UBC, PFDN2, DDX51, KITLG, YWHAB, PYDC1,
MFHAS1, XPO1, PKP4, PPME1, MON2, TXNRD1, SLC7A11, SRFBP1, LIMCH1, BLTP2, SRP68, DAD1, SUPT5H, UROS, MGAM, PRDX5, USP32, NT5DC3, MAP3K7, TSG101, TASOR2, PKM, FAM53C, RBMS1, RPL30,
MTHFD1L, ALG8, RASSF3, MAP4K5, NRG1, MRPS34, LOC112694756, NOP2, RNF216, PPP2CB, R3HCC1L, SOCS5, BAIAP2L1, IGF1R, SMAD5, EIF5AL1, NDUFS1, ZNF638, APTX, EIF3A, SLC25A3, CLIP1, CSNK1G1, PFKP, ERICH1,
SHTN1, HPRT1, NDUFAF2, RBM25, ACOD1, ARHGAP35, MKLN1, SLC47A1, RPS27A, TOMM20, TRAF3, FASTKD1, SUSD6, RBM39, CRIM1, LRPPRC, ZNF207, FARP2, RPLP1, DUSP5, GAPVD1, GCNT2, UBL4A, ENO1, S100A6,
UHMK1, ETFA, DLGAP3, URI1, IREB2, KRT8, AKR1B10, S100A10, DOCK5, UGDH, SEC31A, MDM2, RPS29, IKBIP, HP1BP3, EIF3B, LAMA4, POLR1A, SMIM29, BRD4, TRIM16, RPS15, SFXN4, APRT, HNRNPC,
RAB10, ASCC3, OSBPL1A, NOB1, METTL8, GGA2, PRDX4, CDPF1, SLC6A4, PROCR, POLG2, CHCHD2, VPS72, RPL29, NAA35, CABYR, RPL14, PUM3, RPS7, ACTR2, TMEM65, CAV2, RAD23B, APP, RACK1,
TMEM267, ALDH3A2, FAT1, GPBP1, VKORC1L1, DDX24, CAMKMT, INPP4A, AZIN1, RPL37, IARS1, RPL27A, REPS1, EARS2, ATP2C1, DYNC1H1, MAP3K14, PLS3, NAA20, WDR36, TMEM33, ZFP36L1, DNAJC11, INTS10, GULP1,
TKT, ESF1, EIF2S1, ZNF121, UTP14A, PTCD3, HECTD4, NPEPPS, ARPC2, TOB1, AQR, ZNF586, ACER2, CLTC, PNPT1, FBXW8, TNFRSF21, PHGDH, CASK, MATR3, CLNS1A, RC3H1, AEBP2, EPHX1, ATRX,
OAZ1, CD81, ANKRD33B, LUZP1, RPL23A, YBX3, MDH2, TNPO1, CLTA, GPC1, RIN2, DDX56, CST3, RSL1D1, IMMP2L, ANXA2, GNS, BCAR3, PRKX, SSB, WDR43, UQCC1, SKP1, QSER1, WWTR1,
GALNT15, ABTB3, GRB2, GRIN2B, STIP1, HSDL2, REV3L, GIGYF2, NOLC1, RPL37A, RPL28, NUP153, EIF5B, NF2, PUS7, NXN, CUL3, CEBPZ, API5, PLOD2, CYRIB, DARS1, SAR1A, PRDX1, TGFB2,
RPL19, MARCHF6, TRIP11, VTA1, GCLM, NR0B1, EIPR1, NLN, ROCK1, EIF4G1, TATDN1, SFSWAP, TAGLN2, DFFA, TM7SF3, ENAH, VWA8, DNTTIP2, SUPT16H, GPHN, CADPS2, CYFIP2, FAM168B, ADAM9, NACC2,
ZFAND5, OGFOD1, EXT1, SRRM2, NEDD8, EIF3E, ACACA, CDK6, CNOT10, ADAM17, AKR1C3, LARP1, DOCK3, PRPF40A, ITM2B, AK1, CLU, PABPC1, PERP, RPL3, BICD1, SNRPA, RPS27L, TNFRSF10D, ADAM32,
FRS2, RICTOR, SERTAD2, B3GALNT2, ATP5F1B, DSCAM, FBXO22, RPS6, RPS5, SUMF2, ZNF235, ASPH, TMTC3, SPIDR, CAPNS1, AAGAB, HSP90AA1, KNOP1, TBC1D14, SETD3, TRIM66, CTTN, NUFIP2, OSGIN2, LAMP1,
PUS1, TRIO, DDX55, AIMP2, HSP90AB1, POLR2A, PPP2R2A, S100A11, FTH1, TGIF1, CCAR1, POLR2L, ZNF292, H2BC5, LARP4, RHBDF2, RPS20, TTC19, LYN, NOL10, SLC3A2, RPS17, SERPINE1, PITRM1, RRAS2,
SLC16A1, SPATA17, KANSL1, RPLP2, SND1, PUM2, TXN2, DENR, RPL32, TFRC, ASTN2, RPS16, EIF3I, RSPO3, COTL1, ZMAT3, DDB2, GCFC2, CPNE8, COL4A5, RPS11, AKAP12, DSPP, SMAD3, TBK1,
CADM1, CA12, CRK, ACYP2, LUC7L3, CA8, AGFG1, DNAJC2, LITAF, IGBP1, ESYT2, RPS23, ACTN4, OLA1, DIS3, MPRIP, TAF15, TMEM68, TRMU, TAF1, PPCDC, SERBP1, CHD7, HMBOX1, MBNL2,
TSPAN3, GOLGA4, EIF4G2, GPATCH2L, NOCT, EAPP, ZNF280D, RPL38, RPS24, PSMB7, PAWR, TK1, NQO1, IL18, HSPA4, UPF2, SENP6, SLC6A6, LDHB, METAP2, GAPDH, ERO1A, TEAD1, USP8, SPATA7,
TLK1, CHST11, SUPT6H, RPLP0, AKR1C2, HMGA1, ZCCHC7, MGRN1, PELP1, SETD5, POM121, TNFRSF10A, N4BP2L2, DRAM1, GTPBP4, MRPS35, REEP5, BZW2, ZFR, PICALM, PCED1B, CCND1, SLC7A5, NAMPT, CSTF3,
PANK3, TAF3, S100A4, ABTB2, SRSF7, CALD1, GSR, COASY, NAA25, ZNF654, RPS19, TRAP1, RNF4, KRT81, POLR1D, RPL4, DCTN5, ATF7IP2, PDZD8, KANSL2, RARB, SCAF11, SCD, TIGAR, VPS53,
RPL23, SSH1, ATXN10, MYOF, RPL8, CSNK2A2, PPIG, SLC30A9, EXOSC1, RAB1A, RUNX1, NUP42, PFN1, COX6B1, ZNF507, BTAF1, PALS2, USP15, ANXA1, TANC1, PA2G4, HMOX1, ADAR, HIPK3, VGLL4

Down-regulated or lower (500):
USP3, TRIP12, KAT6B, NCEH1, TM4SF1, RBL1, ARFGEF1, GPC6, TASP1, MYO5C, MYO1E, LNPEP, PAPPA, PON2, CAMK2D, PPM1B, FMN1, ATP2A2, DHX34, GNPDA1, FLNB, FAF1, CDKAL1, WDPCP, KHSRP,
C1RL, EFNA5, STX8, PRELID2, ALDH1A1, KLHDC10, ADAM10, FMNL2, RNF43, NEDD4, RNF213, CCDC57, PBX1, PCDH9, EPS8, PDLIM5, SESTD1, HSPB1, DENND5B, NTN4, OSBPL10, FIGN, SLC12A2, TMPO, LTBP1,
MYO1D, TNRC6B, FZR1, CUEDC1, ABCC3, FTL, LAMB1, SYT1, GPRC5A, DNM2, IL6ST, P4HB, ITGA3, SERINC5, CYP24A1, ST6GAL2, BICC1, WDFY3, STIL, HSPA9, KIF23, THRB, GART, ZFAND6, UBE3C,
SETBP1, KIFC3, COPA, ZMIZ1, OPHN1, ELOF1, XIAP, TRAPPC9, EVA1C, DIAPH3, ZSWIM6, PARD3B, ITGB4, COA1, KMT2A, DKK1, SYNE2, MACROD2, BSG, NBEAL1, RTN4, SEMA4B, HSPBP1, DENND4A, MUSK,
MAP7, COL18A1, CALR, DIAPH1, RABGAP1L, CNTNAP3, MCU, P3H4, MUC5B, SPC25, IQGAP2, MPHOSPH9, ZZZ3, CUX1, FAM107B, C5, TUBD1, SLC16A5, TMEM41B, ARHGAP12, TSC22D1, PACS1, MSRB3, MED13L, KRT7,
UBAP2, ATOSA, PTPRM, ARHGAP26, ABR, CPNE4, KLF13, CLDN2, INPP4B, PSMD11, CENPF, ATP9A, NBEA, NFIA, FAF2, GLIS3, PMEPA1, HGD, HOOK3, BMERB1, SREBF2, DCBLD2, PPP6R2, RBFOX3, ALDH3B1,
NUMA1, PHACTR4, TESC, SUCLG2, ZBTB20, EXOC4, EBF1, FLNA, CALU, GAB2, VPS13A, ARHGAP24, RBPMS, TPM4, ATXN1, ZNRF3, PDSS2, TACC2, TGFBR2, ST8SIA4, KRT18, RFX7, SMIM14, MAP3K20, UBE2R2,
PHIP, CDC42BPA, MLPH, LRRK2, CNNM2, BASP1, KIF18B, FN1, EHBP1, LRP11, PPP1R9A, ECT2, USP25, CALCOCO2, EIF4G3, PVR, SHANK2, HDLBP, WWOX, WDHD1, SIPA1L3, LTBP4, ZBTB7A, SLC23A1, STAU2,
GTF2IRD1, KDM2A, IPO9, MECP2, CLIP2, TTC28, NCOA6, TBL1XR1, LMAN2, CEP112, ABCC2, PARPBP, ATF7IP, BRCA1, STAG2, ARID4B, PLPP1, KIF14, FNDC3B, H4C3, FOXP1, SRGAP1, SMC4, NPAS2, CPLX2,
NCAPD2, NRP1, GPR39, ERC1, AUTS2, NFATC2IP, DCAF6, WNK1, MKI67, ATG10, PDE7B, NTRK3, MYLK, ARID1A, ATP1B3, PIAS1, SDCCAG8, CLMN, ATP2B1, RHPN2, KMT2C, CENPP, PM20D1, CENPE, ZSWIM5,
TMCC1, MAP4, GPRIN3, ALCAM, RAP1B, DHDDS, NSMCE2, MEIS2, SLC25A2, KIF13B, PLEKHA5, NFE2L2, DPY19L1, SGCD, PDE4B, ABHD12, HSP90B1, NEDD4L, MCM4, UNC13B, KRIT1, AGR2, NOSTRIN, CCDC186, SHLD1,
ARHGEF28, JUP, CPLANE1, IGF2BP1, DNAJC1, SQSTM1, ARID1B, SMURF1, MRTFB, TNS3, MAVS, SIK3, FGD4, POLE2, UBB, PPP1R13B, KIAA1328, PTPN12, TTLL10, HIP1, ZFP36L2, EPN2, CACNA1D, CPT1A, CTSD,
UACA, VCAN, AHNAK2, CACNA2D1, RBM6, NARS2, HIPK2, PARD3, CDC27, GLG1, TBC1D8, KYNU, ARL15, RRBP1, BAZ1B, KIF13A, PDGFD, PDE8A, TMTC2, RABL6, KIF4A, DIPK1A, CERS6, YWHAE, IQGAP1,
LPGAT1, PLEKHH2, MAML3, MUC5AC, TMOD3, LGR4, DENND1A, RAB11FIP3, LLGL2, GPCPD1, SLC35F3, BMPR1B, EML4, MPG, SEZ6L2, PTGR1, ITGB5, PATJ, CDK19, TCF7L2, FANCC, PRKCA, CYBA, MYO18A, TPCN1,
CNTN1, TCP11L1, SLF2, MAP4K4, SPAG9, RPH3AL, SPTBN1, RHOBTB1, PLCE1, GNE, AHCYL2, ARHGAP11B, SLC30A5, MLLT3, GNG12, GNB5, IGFBP4, FCHSD2, TBL1X, PSD3, EIF1, ACTG1, AARS1, TP63, TSPAN14,
RPS8, GRAMD1A, TUBB4B, TPX2, CTCF, TM4SF20, MICAL2, EIF4B, MELK, DMXL1, PIGU, SLC39A11, CP, THSD7A, PDE8B, DEK, CSGALNACT1, ARMH3, UTRN, SEPTIN9, DIP2B, PHLPP1, ANP32A, EPB41L1, TOP2A,
TNRC18, INSR, ERC2, MTUS1, SLC35D2, RASAL2, PPP1R12B, FADS2, VEZT, LANCL1, BPTF, CPEB4, SFXN5, MCM8, PLEKHA6, DNM1, ST3GAL2, TPR, GSE1, NUMB, KPNB1, CNKSR3, ARHGAP18, GCNT3, ZNF518A,
FBXO17, DDX46, SSH2, GALNT10, AP1G1, FRMD3, IER3, STAT6, CD44, CNTNAP3B, PDE10A, FBXL20, PRR11, RNASE12, SLC22A3, ELMO1, BRWD1, NSD2, FBXL7, FAM168A, PDE3A, BCAS1, RTTN, SRSF4, ZBTB38,
TMSB10, PRKAA1, THSD4, SMOC1, DNAAF9, CARMIL1, RAD51B, LRMDA, MEGF8, FSTL4, GPAT3, PLA2G4A, PDE4D, PPARG, LPP, GABRB3, ATAD2, CTPS2, ZNF367, KTN1, CYB5B, ASPM, RNF19A, CLOCK, KLF5,
BRIP1, RPRD2, ACSL3, COMMD1, TRERF1, SMYD3, PCM1, NHSL1, ZMYND8, BCAS3, ANK3, RPL6, ASXL2, ITGB1, SLC1A5, ATE1, SHLD2, TGOLN2, RARRES1, HIF1A, DAPK1, UNK, CXCL5, PLCB1, FILIP1
